# Loperamide (hydrochloride)_SNU-423

Organism: Homo sapiens
Source: Harmonizome dataset Tahoe Therapeutics Tahoe 100M Perturbation Atlas
Set type: drug perturbation
Association: gene-drug perturbation associations by differential expression of gene following drug perturbation
Measurement: gene expression by RNA-seq

Loperamide (hydrochloride) perturbation in SNU-423 cell line (Tahoe Therapeutics)

Increased expression (100):
KCNMA1, HSP90AB1, HSP90B1, RPL23, NPM1, MXI1, NAP1L1, TRIO, GOLGA4, RPS12, GBE1, BNIP3, FTL, HELZ, TPT1, B2M, SQSTM1, ZNF292, RPS8, CANX, RPL37A, CDH13, PTMA, HILPDA, MYOF,
MT2A, RPS3, HSPA5, ERO1A, FRMPD4, FMNL2, RPL26, HSP90AA1, SERINC1, KDM3A, CADM1, IER3, CNNM2, EPB41L2, BACE2, AGAP1, HNRNPU, PCBP3, RPS6, OGA, RYBP, SPAG9, TRPM7, RPL12, RPL11,
ENO1, RPLP2, LCORL, INTS6, TTC3, PPP1R15A, RPS25, EEF1A1, RPS19, RAB1A, FAM13A, IRS2, RPL7, RPLP1, AFF3, ESYT2, RPL10A, ATP13A3, ADM, PRELID2, TRA2A, PDIA3, OSBPL8, FHIP1A, RPL31,
PRRC2C, GARS1, USP37, HSPD1, KTN1, AMPD3, DTNA, PHF3, HNRNPDL, NEDD4L, RPS27A, PTPRJ, DDIT4, RPS13, PDK3, CALR, RPL17-C18orf32, RACK1, NT5C2, MYH9, WTAP, BTAF1, P4HA1, ASPH, RPL37

Decreased expression (100):
FN1, DCBLD2, CD44, GLIS3, BICC1, GAPDH, EXT1, SOD2, FTH1, EDIL3, VCL, SMAD3, SPARC, PHLDB2, IGFBP3, EGR1, PABPC1, SLC38A2, NDRG1, C3, THBS1, MARCKS, ZMYND8, TAPBP, SERPINE1,
VMP1, TFPI, NR3C1, KYNU, PTPN12, MKI67, ATXN1, VEGFA, COL6A3, FNDC3B, FLNB, NAMPT, OSMR, FRMD4A, RTN4, ITGA2, ATP2B1, VIM, NABP1, NRP1, IL1RAPL1, ABCA1, RAI14, MX1, TXNRD1,
PHLDA1, CASK, HUWE1, ZBTB20, NHS, VCAN, HDAC8, MSN, ITGA3, TPM4, MICAL2, PARP14, TUBB, ZNFX1, NCOA7, PALM2AKAP2, EIF2AK2, MAP1B, ATRX, TNS3, NFKBIZ, CTSD, PALLD, PLPP6, LGALS3BP,
HMGA2, RNF213, AHNAK, LOX, TANC2, ACTG1, MBNL1, TGFBI, PTPRK, HLA-B, PPARD, BPTF, EHBP1, CDCP1, LOC112694756, IL1RAP, MAML2, ACTN1, ZBTB38, JAK2, ITGB1, FLNA, FOXP1, PITPNC1, CLIC4
